Organism: Homo sapiens
Source: PTMsigDB
Category: sites that change under a treatment, curated by PhosphoSitePlus

Proteins with sites that go up (24):
- CDC6 (cell division cycle 6): S54 up; PMID 16153703, 19321444
- CDK2 (cyclin dependent kinase 2): T160 up; PMID 12359725, 14551212, 17386261, 18276582, 19321444
- CDKN1A (cyclin dependent kinase inhibitor 1A): T145 up; PMID 11463845, 11756412
- CDKN1B (cyclin dependent kinase inhibitor 1B): T157 up; PMID 15579463, 18710949
- DEPTOR (DEP domain containing MTOR interacting protein): S287 up; S291 up; S286 up; PMID 22017876, 22017877
- DUSP6 (dual specificity phosphatase 6): S159 up; S197 up; PMID 15632084, 19106095
- EGFR (epidermal growth factor receptor): T693 up; PMID 3138233, 2543683
- EIF4B (eukaryotic translation initiation factor 4B): S422 up; PMID 15071500, 16763566
- EIF4E (eukaryotic translation initiation factor 4E): S209 up; PMID 11463832, 12138083
- EIF4G1 (eukaryotic translation initiation factor 4 gamma 1): S1147 up; PMID 12138083, 10654941, 16763566
- EPHA2 (EPH receptor A2): S897 up; PMID 19573808, 26158630
- ERF (ETS2 repressor factor): T526 up; S246 up; S251 up; PMID 10330152, 14729966
- GSK3A (glycogen synthase kinase 3 alpha): S21 up; PMID 10716737, 11779850, 16767165
- GSK3B (glycogen synthase kinase 3 beta): S9 up; PMID 11579131, 11779850, 16767165, 11877389, 15126379, 12167628 and 2 more
- MDM2 (MDM2 proto-oncogene): S166 up; PMID 15527798, 11850850, 15688025
- MRTFA (myocardin related transcription factor A): S454 up
- MTOR (mechanistic target of rapamycin kinase): S2481 up; S2448 up; PMID 10702316, 20501647, 20022946, 15899889, 10910062
- RAF1 (Raf-1 proto-oncogene, serine/threonine kinase): S338 up; PMID 12626521, 16803888, 24929361
- RB1 (RB transcriptional corepressor 1): S780 up; S795 up; T826 up; PMID 9003781, 15028555, 14559232, 18276582, 19321444
- RICTOR (RPTOR independent companion of MTOR complex 2): T1135 up; PMID 20501647, 19935711, 19995915, 22310280
- RPS6 (ribosomal protein S6): S235 up; S236 up; S240 up; S244 up; PMID 16803888, 17360704, 17053147, 12438239, 19561084, 16763566 and 1 more
- RPS6KA1 (ribosomal protein S6 kinase A1): S380 up; PMID 16763566, 19036157
- RPS6KB1 (ribosomal protein S6 kinase B1): S434 up; S447 up; T444 up; T252 up; T412 up; S394 up; S427 up; S441 up; PMID 12429015, 7545671, 20930115, 12740386, 15028555, 14559232 and 10 more
- TOB1 (transducer of ERBB2, 1): S152 up; S154 up; S164 up; PMID 12050114, 12151396

Signature: SERUM
